CPC015 MCF7 24H-amg 9810-10.0
Homo sapiens, Enrichr library LINCS L1000 Chem Pert

Set type: genes differentially expressed after treatment with a drug or compound
Resource: https://clue.io/

Up-regulated or higher (31):
- CEP76 (centrosomal protein 76)
- ZNHIT1 (zinc finger HIT-type containing 1)
- ZNHIT3 (zinc finger HIT-type containing 3)
- ARID5B (AT-rich interaction domain 5B)
- ZNRF4 (zinc and ring finger 4)
- CASKIN2 (CASK interacting protein 2)
- ZP2 (zona pellucida glycoprotein 2)
- ZZEF1 (zinc finger ZZ-type and EF-hand domain containing 1)
- ADH5 (alcohol dehydrogenase 5 (class III), chi polypeptide)
- ZYX (zyxin)
- TMEM230 (transmembrane protein 230)
- CCR1 (C-C motif chemokine receptor 1)
- NRIP3 (nuclear receptor interacting protein 3)
- SNCA (synuclein alpha)
- ZNF79 (zinc finger protein 79)
- ZSCAN12 (zinc finger and SCAN domain containing 12)
- ZNF93 (zinc finger protein 93)
- ZSCAN16 (zinc finger and SCAN domain containing 16)
- ZNF84 (zinc finger protein 84)
- ZRSR2 (zinc finger CCCH-type, RNA binding motif and serine/arginine rich 2)
- AP3S2 (adaptor related protein complex 3 subunit sigma 2)
- DKK3 (dickkopf Wnt signaling pathway inhibitor 3)
- POLR1HASP (POLR1H antisense, pseudogene)
- ALG8 (ALG8 alpha-1,3-glucosyltransferase)
- CDKN2A (cyclin dependent kinase inhibitor 2A)
- ZPBP (zona pellucida binding protein)
- ITGA7 (integrin subunit alpha 7)
- CLDN7 (claudin 7)
- ZNF839 (zinc finger protein 839)
- FAM50A (family with sequence similarity 50 member A)
- CA14 (carbonic anhydrase 14)

Down-regulated or lower (17):
AFF1, API5, ARSD, ATF5, CCDC33, EML3, FEZ2, FN1, FTSJ1, HOXB8, IL17RC, KIR3DL1, MAP4K5, NPAS2, PDE4DIP, PIN1, TADA3
